Perturbed factor: BRD4 (DataSet_01_119)
Species: Homo sapiens
Database: KnockTF
Method: differential expression after knockdown or knockout of a transcription factor or cofactor; direction is not given

Most changed genes, in the source's order (500):
GNG13 LY6G5C WIPF3 LGI4 LOC389906 CACHD1 SMCR5 CYB561D1 TMEM201 PLAAT5 PALM2AKAP2 HCN4 UCN2 ACBD7 TLR8 ZNF713 SLC6A19 ORAI3 POLR2J2 IGLON5 SPEM2 SPSB4 ZNF843 REXO1L1P SRD5A3
LOC100128977 LDB1 THEM5 TCF23 LOC154822 SF3A2 GAS8-AS1 FAM131C TAFA4 C2CD4A CFAP74 TPSG1 C22orf31 LCE3E PAX4 DAPK3 TMEM14EP CX3CR1 POMK SELPLG CHST13 FBXL19 TMEM175 PTMS SPACA3
SYCE1L SH3RF2 CTRB2 KDM8 LRP3 KRT81 CD4 KCNN2 CIMAP1D HCN2 JAKMIP3 KRT3 DMXL2 TDRD10 HMX2 STK16 LGALS12 LY9 MMP14 MMP28 SORCS3 BCAM RPTN TTBK1 HCRT
NYX DUX4L4 CRHR1 EPOP RGS9BP TACR2 MAMSTR TMEM67 TSHB TMCC2 EPHX3 PRDM7 THY1 ZNF579 PNLIPRP2 KIFC2 COX6A2 POM121L1P DCAF4L2 CPAMD8 LGALS7 KNCN PARP10 ILDR1 EXOC3L2
B3GNT8 CPA5 GLIS2 WNT16 SLC16A8 LOC100505478 IL40 JUND GDAP1 FAM181A CCL19 MST1L SPMAP2 GHSR LOC151009 AGPAT2 ST18 ZBTB25 NKX1-2 RGMA POTEB ARHGEF15 EN2 ZSCAN10 SLC5A2
MT3 SPAG1 LINC02897 EMILIN3 SNORA78 CCDC148 POM121L4P MAG TGM7 LRG1 ADAMTS10 GPR25 CD79A UPK3A TSPAN32 FIBCD1 RHBDL1 SH2B2 FLJ35390 PCDHA1 EVX1 POTED MMRN2 HR CSH1
SALL4 LIMS2 RASGEF1C OGFR CCDC140 IFITM5 OR5H1 PLAAT4 RNF151 KCNV2 BRCA2 POTEG INKA2 MRTFB ZFR2 SLC52A1 P2RX1 FGF3 CCL24 CGB1 GPR17 CYP4F2 PLOD3 CLEC18A QTRT1
ZNF251 HES7 GPR153 CEND1 ENPP7 C1RL PRLHR GALR3 OXT DLGAP3 LOC100129917 CDH16 UTS2R BEST1 KCNK7 GFRA4 KRTAP10-10 TSPAN10 KISS1 ELOA3P MACF1 GPX3 MMP17 CLDN18 VPS54
XCR1 SPATA2L LRRN2 TMEM63B ZNF784 BICRA CECR7 BMP2 POU5F1P3 INE1 GJB4 NFXL1 LENG8 RSBN1 LCN1 SHISA4 REEP6 IRS4 FBRSL1 MYEF2 PSG8 PSORS1C2 MYBPC2 ZNF213 BBS12
DNPH1 RTBDN EIF2AK3 SLC12A6 ANPEP IL17RE CYP2B6 OR11A1 NR2F6 NEUROG1 IL32 MMEL1 PARP16 KISS1R PSG6 RNF24 CROCCP3 ATXN1L LOC441666 SLC35E4 PAGE2B CCDC18 RFXAP RSPRY1 FOXS1
DACT2 MRC2 KBTBD7 LOC92659 FAM182B PCIF1 SCGB3A2 DNA2 FAM167A DLX3 ELFN1 IGLL5 CHFR NR1D2 FAR2P1 CPEB3 CLUL1 SSX4B SCLT1 PIK3CB MISO1 PRR35 ITGB4 SEC24B IRGC
PDGFD MAP4K3 CEACAM3 LINC02249 AOC1 ATN1 CREB3L1 CDH20 PROP1 AGRP CEACAM7 C5AR2 ZDHHC8 FAM111B KRT6A AS3MT OR7E91P CHRD C20orf144 NDOR1 NPM2 CPN2 PRM3 SERPINA10 PI16
STX3 CORO6 ASB16 FCER1G PFKFB3 DAB1 F7 ZFP37 ZNF248 NHEJ1 MIR4453HG SYCP2 LIMS1 HPS5 TMEM255B CDC42EP5 DAGLA KLF17 CCIN FZD9 FKBPL PCDH17 IQGAP2 CLN5 ACAD11
LOC388630 EEFSEC SCTR ASTE1 SLC34A3 LPL WNT5A UTF1 LOC389033 SNIP1 CTF1 PMCHL1 LOC155060 GABRA3 LHB PHOX2A KIF14 ZBED11 SUSD5 PRRT1 DNAJB4 KRTAP5-9 UGT2B11 LOC730102 FOXC2
TMEM151A GON7 NUDT12 S100A6 POLR1E HOXA13 MPPED1 TMEM114 DDX59 HELQ LOC387723 GAST LCE5A ATG14 PLA2G4D RNF6 ZNF319 NTN4 TOR1B CAT PANX2 TTC9B FAAP24 BTNL2 TMPRSS9
LOC390940 PRODH PLAC4 B4GALT6 KCNH3 KBTBD8 ANKRD36BP1 CDK5R2 UCN3 KIF18A ANKRD26 CFHR3 RCN3 C20orf203 TPD52L2 AMZ2P1 ITGA1 MAP2K5 KCNB2 IQCF2 DPEP3 MGC16275 ZNF506 TRAPPC14 KRT16P2
BMAL1 SYDE1 MTFMT ADCYAP1R1 OTOF SLC4A5 MUC5B HAR1A MYORG TMEM260 PANX3 XKR4 SLC45A4 RTN1 RNASEK BTAF1 UPK2 EVPL VWA7 NEIL3 LOC100133991 PLA2G6 NDUFB5 TRPV1 MYSM1
SPART LTBP1 ELOVL4 TMEM89 TCF15 CCDC136 TBKBP1 DHX58 GGT1 C16orf78 PSG1 LY86 POM121L9P ANKRD30BL KLRC3 RBM48 KRTAP2-4 ACVR1 NMUR1 ZACN STIL TAAR5 ANKK1 STAG3L2 H1-10
AMN PKIB ACADL ZNF771 FOXN4 AASS DLX5 LACTB C3AR1 PTGDS ASB16-AS1 NRL CD9 OOSP2 ADAM33 CASQ1 SAMD13 EFNB3 SYN1 MS4A1 TCEA2 SIGLEC15 SOX8 SAMHD1 KIAA1586
TRH S100A8 ADO INTS2 SPRR1A C5orf34 AP4S1 NPY4R ZFHX4 LIG4 NT5DC2 ADRA1D RCOR2 SBK2 LRP2 C9orf163 LOC100130705 TMEM181 GRIP1 TOGARAM1 LRIG3 CPM LOC151534 SESN1 GAREM1
